Organism: Homo sapiens
Source: Harmonizome dataset NIBR DRUG-seq U2OS MoA Box Gene Expression Profiles
Set type: drug perturbation
Association: gene-drug perturbation associations by differential expression of gene following drug perturbation
Measurement: gene expression by RNA-seq

Increased expression (49):
- MT1E (metallothionein 1E)
- MYL12B (myosin light chain 12B)
- RPLP1 (ribosomal protein lateral stalk subunit P1)
- NDUFA9 (NADH:ubiquinone oxidoreductase subunit A9)
- NDUFC2 (NADH:ubiquinone oxidoreductase subunit C2)
- DNPH1 (2'-deoxynucleoside 5'-phosphate N-hydrolase 1)
- UQCR10 (ubiquinol-cytochrome c reductase, complex III subunit X)
- MZT2B (mitotic spindle organizing protein 2B)
- RPL38 (ribosomal protein L38)
- RPS15 (ribosomal protein S15)
- DTYMK (deoxythymidylate kinase)
- C19orf33 (chromosome 19 open reading frame 33)
- PTGES2 (prostaglandin E synthase 2)
- ATOX1 (antioxidant 1 copper chaperone)
- FAU (FAU ubiquitin like and ribosomal protein S30 fusion)
- RPL28 (ribosomal protein L28)
- RPS14 (ribosomal protein S14)
- AP2S1 (adaptor related protein complex 2 subunit sigma 1)
- COX6B1 (cytochrome c oxidase subunit 6B1)
- MZT2A (mitotic spindle organizing protein 2A)
- RPL35A (ribosomal protein L35a)
- GSTP1 (glutathione S-transferase pi 1)
- RPS27 (ribosomal protein S27)
- RPS3 (ribosomal protein S3)
- EIF6 (eukaryotic translation initiation factor 6)
- MLF2 (myeloid leukemia factor 2)
- RPS19 (ribosomal protein S19)
- RPLP2 (ribosomal protein lateral stalk subunit P2)
- RPL18 (ribosomal protein L18)
- ROMO1 (reactive oxygen species modulator 1)
- LOC112694756 (uncharaterized LOC112694756)
- FTL (ferritin light chain)
- RPL18A (ribosomal protein L18a)
- POLR2L (RNA polymerase II, I and III subunit L)
- MVP (major vault protein)
- MICALL1 (MICAL like 1)
- CCT7 (chaperonin containing TCP1 subunit 7)
- OAZ1 (ornithine decarboxylase antizyme 1)
- CISD3 (CDGSH iron sulfur domain 3)
- NDUFB10 (NADH:ubiquinone oxidoreductase subunit B10)
- MTLN (mitoregulin)
- UBB (ubiquitin B)
- TAGLN2 (transgelin 2)
- NAA38 (N-alpha-acetyltransferase 38, NatC auxiliary subunit)
- PSMC3 (proteasome 26S subunit, ATPase 3)
- VPS28 (VPS28 subunit of ESCRT-I)
- TMEM109 (transmembrane protein 109)
- UNCX (UNC homeobox)
- LINC02762 (long independently transcribed non-coding RNA 2762)

Decreased expression (10):
ZNF740, RPL11, ARHGEF25, MAGED1, MYL6, VIM, NFKBIA, EEF1A1, HNRNPA2B1, MCM3

Gene set: AA-09-HG96_1uM
Dose=1uM, Pentoxifylline, Chitinase Inhibitors;TNF-alpha Production Inhibitors;Phosphodiesterase Inhibitors targeting PDE4A, PDE4B, TNF, PDE5A, CHIA (Novartis, 4740)
Link: https://pubchem.ncbi.nlm.nih.gov/compound/4740
